Organism: Homo sapiens
Source: Harmonizome dataset LINCS L1000 CMAP Signatures of Differentially Expressed Genes for Small Molecules
Set type: small molecule perturbation
Association: gene-small molecule associations by differential expression of gene following small molecule perturbation
Measurement: gene expression by L1000 assay

Increased expression (184):
MSRA, BCAM, JAM2, CALD1, CTSS, CSRP2, TMPRSS3, SULF1, PCSK6, RGCC, TRIM22, PECAM1, GPX3, H2BC12L, CES1, CXCL8, CFH, RASGRP1, TFRC, CD1E, CYP26B1, SEC61G, CPM, MMP9, H1-2,
PDGFRA, CDH11, COL10A1, IFITM1, HLA-DRA, EPHX1, TPGS2, COL11A1, CCN1, IGFBP3, ROBO1, EGLN3, STC1, BSG, MSLN, LPXN, C3, S100A8, SAT1, RND3, CLGN, NUPR1, SLPI, TSPAN12, CLIC5,
H2BC4, CILP, FADS2, TMSB15A, SYNE2, HS2ST1, AZGP1, AQP1, GADD45B, ASS1, EFHD1, TEK, RGS16, CCL2, LAMP3, TSPAN7, ANGPTL2, CXCR4, RSAD2, H2BC9, ORM1, FHL1, CCN2, FGFR3, SCGB2A2,
GJA1, LYZ, CD74, ADIRF, CHI3L1, ACAT2, ADA2, SPDEF, FILIP1L, CTSK, PTPRC, MT1X, CD52, GFOD1, THY1, LRRC15, IFI30, IGFBP2, C2CD2, CHAC1, ISYNA1, VTCN1, ZMAT3, PFKL, ID2,
CLU, ISG15, PTGS1, GMPR, MT1F, SERPING1, ATF3, CLEC11A, TTC39A, PERP, OXCT1, CFD, HMGN5, MOSPD1, AOX1, F13A1, CDKN1A, PLAU, COL1A2, H2BC5, ADD3, FOSB, SCNN1A, SH3BGRL, MAGEA3,
H2BC12, HLA-DQA1, NMU, BTG3, MXRA5, GLUL, SERPINF1, PTPN6, RBP1, RIOK3, MAN1A1, FOLR1, FDXR, S100A9, C1orf54, CXCL10, DUSP1, GATAD1, TSPAN6, PLVAP, XIST, CXCL3, C5AR1, PRKAR2B, LRRC17,
ALDH5A1, CFB, ATP2A3, UCP2, SFN, CD36, IFI6, FST, BLNK, SDC2, ASPN, GREM1, GAS6, MT1E, MMP3, TCF4, EIF5A, COL6A1, PIP, GADD45A, NCF2, ACKR3, CLDN3, SCUBE2, SCGB2A1,
SFRP4, 1060P11.3, FABP4, DDB2, SERPINE1, TPP1, MDK, UCHL1, MMP1

Decreased expression (129):
AARS1, ABCF3, ADGRG6, ADNP, ADO, AMD1, ASPM, ATMIN, ATP1B1, B3GNT1, BAG3, CALM1, CANT1, CCDC85B, CCNA2, CCNF, CD58, CDCA4, CDK1, CDK7, CEBPZ, CEMIP2, CENPA, CENPE, CHEK2,
CYP1B1, DCLK1, DDIT4, DICER1, DKK1, DLGAP5, DMAC2L, DNAJA1, DNAJB1, DUSP4, DUSP6, DUSP7, ERBB3, FABP7, FAM222B, FCGBP, FOSL1, FOXJ3, FZD7, GCNT1, GEMIN4, GPATCH8, GSPT2, HOXA5, HPGD,
HSPA8, IER3, IGFBP4, IMP3, ISG20L2, IST1, ITGA6, JADE2, JMJD6, KANK1, KEAP1, KIF20A, KLHL9, KRT18, LBR, MAP3K4, MAPK6, MAT2A, MED1, MELK, MGP, MIA, MKNK2, MRFAP1L1, MSH6,
NCK1, NET1, NFIB, NOTCH2, NR3C1, NRIP1, NRN1, NUP62, PCNA, PIP4K2B, PRKCD, PRNP, PRP4K, PUM2, RBM15, RPP38, RPS11, RRS1, SATB1, SCAND1, SETD5, SMAD3, SPINK1, SPRY2, SRC,
SUV39H1, SVIL, TACSTD2, TASOR2, TBL1X, TBP, TCN1, TGFBR2, TGM2, TIPARP, TLE1, TM4SF1, TMEM97, TNC, TNFRSF1A, TNPO1, TOP2A, TSC22D2, TSPAN8, TUBB, TUBB3, TUBB4B, UAP1, VEZF1, VGLL4,
WIPF2, YTHDF1, ZBTB38, ZMIZ1

Set: BRD-K21680192_mitoxantrone_A375_24_h_3.33_um
